# Econazole

Organism: Homo sapiens
Source: Enrichr library LINCS L1000 Chem Pert Consensus Sigs
Set type: genes differentially expressed after treatment with a drug or compound
Resource: https://maayanlab.cloud/sigcom-lincs/#/Download

Up-regulated or higher (245):
ACAT2 ADA2 ADCY2 AK4 AKR1C2 ALDH5A1 ALOX5 AMPD3 ANXA1 APIP APOC1 AQP9 ASNS ASPH ATF4 AUTS2 B3GNT2 BCAT1 BET1 BPHL CAMK2N1 CANX CARMIL1 CAST CCN2
CCNA2 CCNB2 CD52 CD9 CDC20 CDK14 CEACAM1 CEACAM6 CEBPG CEMIP CFDP1 CHAC1 CHD7 CHI3L1 CHIC2 CHST1 CIAO3 CLC CLEC11A CLEC2B CNIH3 COMMD10 CRISP3 CSNK2B CST7
CSTA CTSZ CXCL12 CYP4F3 CYTL1 DCLRE1C DEK DHRS3 DLGAP5 DNAJC10 DOK5 DSP EBAG9 EBP ECM1 EEF1AKMT3 EEF1E1 EHF EIF2S3 EIF3F EIF3M EIF4EBP1 ELF3 EML4 ENPP1
EREG EXOC5 EXOSC8 F5 FA2H FABP4 FABP5 FAP FAR2 FCGR2B FCN1 FGFR4 FUT9 G0S2 GALNT1 GALNT3 GASK1B GCA GCLC GGCT GINS2 GMDS GOLGA8A GOLT1B GPX2
GRAMD2B GREM1 GSTO1 GZMB HACD1 HAS2 HAT1 HBEGF HNRNPA3 HS3ST1 HSBP1 ICA1 IDI1 IFITM1 IFNG IFRD1 IFRD2 IGFBP5 IL1A IL1B IL1RN INHBA INSIG1 INSM1 IPO5
IPO7 ITGA6 JARID2 KCNN4 KIF20A KRCC1 LMAN1 LOX LSM2 LXN LYRM4 MAB21L2 MAPK13 MARCKS MMP12 MPHOSPH6 MRPL17 MTHFD2 MUC5AC NDN NEBL NFATC3 NGRN NMI NPTX1
NQO1 NUDT21 NUDT3 NXT1 PAN2 PCNA PDK1 PFKP PFN2 PGAM1 PGAP2 PGD PHLDA1 PITPNC1 PITX1 PKP2 PKP4 PLAUR PLCB1 PLCB4 POU4F1 PPBP PRG2 PRKRA PRR4
PSMG1 PSPH PTGS2 RANBP1 RARRES1 RGCC RGS4 RIN2 ROBO1 RPP40 RPRD1A RRP8 RRS1 RSL24D1 RTN3 RYK S100A12 S100A8 S100A9 S100P SCAMP1 SCD SEMA3A SEPHS1 SERP1
SETD6 SFRP1 SHMT2 SIRT3 SIRT5 SKP1 SLC14A1 SLC2A3 SLC7A11 SMC1A SNRPG SOX9 SPRR3 SPRY2 SQLE SRPX2 SSR1 ST18 STEAP1 TBL1XR1 TFF3 TGIF1 THBS1 TIMM9 TM4SF1
TMEM123 TMEM14B TMEM185B TMEM223 TMEM243 TOX3 TPBG TRIB3 TRIM16 TRPS1 TYROBP UAP1 UBE2E3 USP7 VEGFA VIL1 WNT5A XCL1 ZFP36L1 ZFPM2

Down-regulated or lower (246):
ABCC5, ACADVL, ACTN4, ADA, ADAMTS1, ADGRF5, ADH5, ADIRF, AHCYL2, AHNAK, AKAP12, AKAP8L, ALDH8A1, ANAPC2, ANXA4, AOX1, AP2M1, ARHGEF18, ARL6IP5, ATP6V1G1, BAD, BAG3, BCAM, BHMT2, BMP2,
BRD4, BSG, C1R, C4BPA, CA2, CASP10, CASP3, CAV2, CCDC47, CCN3, CCND1, CD40, CDC42EP4, CDK11A, CHERP, CHST12, CHST2, CLEC3B, CLU, CNDP2, CNOT4, COL18A1, COL4A2, COL6A2, COX6C,
CP, CPM, CST3, CTSA, CXCL13, CXCL14, CXCL2, CYB5R3, DEFB1, DEPP1, DLC1, DLD, DMD, DNAJA3, DNAJB1, DNAJB2, DNAJB6, DPY19L1, EEF1A2, EFNA1, EFNB2, EGR1, EHBP1L1, EHD2, EIF1AY,
EMP3, ENPEP, EPHA4, EPHB2, EXOC3, EXT1, FAM13A, FAM3C, FASTKD5, FGFR3, FNBP1, FOLR1, GALNT11, GEM, GGT1, GNAI1, GOLPH3, GPX3, GRAMD4, GUCY1A1, HERC5, HMGN3, HOPX, HSPA1A, HSPA2,
HSPA4L, HSPA8, HSPB8, HTR3A, ID1, IFI27, IGF1, IKZF1, IL13RA2, IL18, IL32, IL6R, INTS1, ISCA1, ISG15, ITGA7, ITM2C, IVD, JCHAIN, KANK2, KCND3, KCNJ16, KDM5D, KLC2, KLF13,
LAMA5, LAT2, LGALS1, LPCAT1, LYPD3, MAGEA3, MAGEA4, MAGEA6, MAGEB2, MAGED1, MAOA, MAOB, MCOLN1, MGRN1, MICB, MID1, MITF, MKRN1, MME, MSLN, MT1E, MT1M, MXD4, MXRA5, MYLK,
MYOF, NCKAP1L, NCOA4, NCOR2, NDNF, NID1, NNMT, NOTCH2, NOTCH2NLA, NPLOC4, NPY1R, NSMF, NUCB1, NUSAP1, NXN, OBSL1, OLFML2A, ORC1, P3H2, P4HB, PACSIN2, PALLD, PARM1, PCDH17, PDGFC,
PDZD2, PDZK1IP1, PFKL, PGGHG, PIEZO2, PLA2G2A, PLD3, PLPP1, PLSCR3, PLXNB2, PPP2R5E, PRKCSH, PRKCZ, PRPF4, PTGER4, PTP4A3, RAPGEF2, RCAN2, RELB, RETREG1, RETREG2, RGS5, RHOF, RNASE1, RPS4Y1,
RUNX3, RXRA, SBF1, SDF4, SDHA, SEPHS2, SFN, SFTPB, SFTPC, SFTPD, SGK1, SH2B2, SH3GLB2, SIDT2, SLC34A2, SLC3A1, SLC4A4, SLC6A8, SLIT2, SMPDL3A, SNX10, SOCS1, SOCS2, SORBS3, SPINK2,
SPON2, SPP1, TAGLN2, TARP, TCIM, TCTA, TFPI, TGFBI, TIMM22, TIMP1, TMEM176B, TMEM255A, TMSB15A, TNFRSF10B, TNFSF10, TSPAN12, TYMP, U2AF1, WDR13, WIPI2, ZNF512B
